Minodronic acid_CHP-212
Homo sapiens, Harmonizome dataset Tahoe Therapeutics Tahoe 100M Perturbation Atlas

Minodronic acid perturbation in CHP-212 cell line (Tahoe Therapeutics)

Set type: drug perturbation
Association: gene-drug perturbation associations by differential expression of gene following drug perturbation
Measurement: gene expression by RNA-seq

Increased expression (100):
GAPDH, DDX1, RPS6, HSP90AB1, LPIN1, RPL37A, VIM, ACTG1, MYCN, PTMA, RPS3, MYH9, SEPTIN9, B2M, RPL35, RPL19, NCOR2, TRIO, RPS27, RPS12, RPS17, EEF2, RPLP1, RPS27A, RPS5,
CRH, RPL36, EIF1, PTPRD, SMAD3, RPL34, PCBP3, SPTBN1, RPL3, RACK1, PTPRG, RPL4, RPS29, RPS19, RPL28, MYH10, STAT1, TMSB10, GPBP1, RPS2, SSBP3, PLAT, VGF, RPS14, LOC112694756,
PPP1R15A, RPL23, PDGFRB, LRBA, RPL17-C18orf32, MYO6, DYNC1H1, TMTC2, PPFIBP1, VEGFA, RPS23, MYL6, MACF1, RPS15, EIF4A1, TEAD1, FAM162A, RPL37, DCAF7, SRRM2, ANGPTL4, NFKB1, H1-0, PABPC1, RPS8,
ANTXR1, RGS5, HNRNPA1, APP, RPL9, RPL27, RPS25, GLG1, FAM107B, PCM1, IFI6, ITPRID2, RPL7, RPL13A, FLT1, MAP3K1, LMNA, ATP2B4, RET, HNRNPU, CTNNA1, RBM25, EEF1A1, PRRC2C, PDZRN3

Decreased expression (100):
VCL, EXT1, HSPA5, LSAMP, SYT1, CPED1, HSP90B1, GREM2, LGR5, FNDC3A, GPC5, TCF7L2, AEBP2, NRG1, LINGO2, COL3A1, PSD3, ZSWIM6, TIMP2, CNTN4, FNDC3B, ANKS1B, GLCCI1, P4HB, KCNIP4,
SIK2, RASSF8, RAP1B, KPNB1, ZNF804A, ARID5B, DNAJC3, MKLN1, PIBF1, TTC17, CEP350, CACNA2D1, FERMT2, B3GALT1, LRFN5, NR4A3, STC1, RAB7A, UBAP2L, HSPD1, MAPK10, DDX46, CCDC47, TPST1, RABGAP1,
STK38L, ODR4, CANX, LRP1B, PTGS2, TENT5A, REV3L, SYNPO2, ATRX, PDE3A, ADAMTS19, MON2, FMN1, NCOR1, ADGRG6, UBR5, TRMT11, CNOT2, MSI2, MED13, PCDH7, TPM1, ACBD6, PLEKHA5, RAI14,
NFKBIZ, GBE1, ADARB1, CFDP1, PPP2R2A, HERPUD1, WTAP, RBMS3, DENND4A, KCNQ5, TPR, SKIL, MARCHF7, TAF15, SSR3, FN1, CEP95, PAFAH1B1, JMJD1C, TPM4, SMCHD1, ZBTB20, RB1, HNRNPC, MEMO1
